Organism: Rattus norvegicus
Source: Enrichr library DrugMatrix
Set type: genes differentially expressed in rat or human cells and tissues after a compound
Resource: https://ntp.niehs.nih.gov/drugmatrix/

Up-regulated or higher (370):
Srsf11, Ninj1, Tubb4b, LOC685548, Tardbp, Agxt2, RT1-Da, S100a4, Dcph1, Gstp1, Sdhb, Ubl3, Mrps24, Bok, Macir, Tle2, Mdh1, Mat2b, Eps8l2, Rere, Slc25a3, Rarres2, Dpp7, Gabarap, Atp5mc2,
Samd4b, Mbtps1, Bgn, Ldhb, Hmga2, Apbb2, Ndufb11, Cox18, Zfand6, Slc31a2, Cyp51, Ankfy1, Dnpep, Vdac2, Ddx27, Taldo1, Rock2, Rraga, Tpm4, Usp5, Ethe1, Abhd14b, Sostdc1, LOC120102456, Mdh2,
Sft2d2, Cdh1, Cisd1, Cryab, Manba, Igfbp5, Slc48a1, Col4a5, Tmem50b, Hadhb, Kiaa1191, Atp6v1c2, C20h6orf136, Lamtor1, Cxcl12, Nherf1, Fbxw11, Emc3, Adss2, Krt7, Klhdc8a, Tmpo, Furin, Slc4a11, Rpl23,
Sec11a, Rnasek, Gstt3, Wdr83os, Tmem50a, Mrps35, Spp1, Clp1, Fbxo7, Tomm22, Hnrnpk, Pls3, Psmd3, Umod, Wfdc2, Maf1, Lig1, Camta2, Ivns1abp, G3bp2, Rps15, Atp1b1, Pan3, Dalrd3, Map4k3,
Tmbim6, Ube2b, Arl2bp, Tnfrsf12a, Mllt6, Hadh, Gnb1, Plekhb2, Plpp2, Ctdsp1, Ankmy2, Plbd2, Phb2, Shisa5, Serf2, Acadvl, Cavin3, Isyna1, Nudt4, Cnppd1, Wbp2, Ppp1r1a, Dnajc9, Smpd1, Stard7,
Ankrd46, Agrn, Ndst1, Coa5, Hk1, Adi1, Fbln5, Fth1, Ciapin1, Hmgn1, Popdc2, Entpd4, Mal2, Tpt1, Myh9, Ldhal1, Nek9, Rbpms2, Churc1, Ppp2r1b, Akr1b1, Cops9, Nupr1, Myof, Acta2,
Shb, Ypel3, Rps11, Gosr1, Plekha1, Oxa1l, Pttg1ip, Mif, Atp6v1c1, Grn, Gatm, Unc5a, Vps29, Hnrnpm, Micos10, Minpp1, Tprg1l, Atp5mc3, Atp1b3, Ube2z, C1qbp, Nnt, Thada, Cmpk1, Smagp,
Rmnd5a, Sf3b2, Trim28, Pycr2, Cdipt, Egf, Msh2, Akr1a1, Copb2, Ppp1r1b, Gpx3, Anxa5, Rpl6, Aldh3a2, Mrfap1, Fmo1, Cycs, Rab11b, Sparc, Ptpn18, Dus1l, Btbd2, Col18a1, Sft2d1, Rhot1,
Acaa2, Atp5f1d, Ttc1, Pkig, Grhpr, Ndufa3, Rbm39, Ermp1, Csrp1, Bsg, Lrpap1, Tff3, Tmem134, Mtmr6, Trappc1, Ppp1cb, Ndfip1, Ldha, Calm3, Abhd17c, Arf4, Ptger3, Cuta, Itm2c, Degs1,
Tsen34, Bzw1, Cox14, Snw1, Marchf6, Ccni, Mrps12, Hbs1l, Rab6a, Spon1, Atp5mc1, Sumo3, Mrps9, Uap1l1, Atad1, St3gal6, Dst, Psat1, Fxyd2, Wdr13, Pcbp1, Tmem80, H1f0, Pbld1, Immt,
Uqcrc2, Rnf10, Ltbp4, Osbpl9, Gars1, Ezr, Cnpy3, Pole4, Pyroxd2, C18h18orf32, Ppp2ca, Prpf4b, Map2k1, Uba2, Pnp, Hipk1, Cdc50a, Pmvk, Capg, Arl8b, Sec31a, Tns1, Plcg1, Pgam1, Pah,
Msrb1, Wls, Rnpep, Srsf5, Tspan3, Anxa1, Fads1, Ezh1, Vegfa, Atp5f1c, Cib1, Fundc1, Snx3, Serbp1, Hsf1, Pck1, Glmp, Mpc1, Clcnka, Snx5, Anp32e, Rnf5, Cd74, Cxxc5, Serp1,
Cyb5a, Cd63, Chrna1, Sptbn1, Tmem176a, Aqp4, Bkgd, Septin4, Atp6v1a, Atp6ap2, Gdi2, Laptm4b, Snn, Gclc, Kgd4, Ndufa5, Nedd4, Ephx2, Nap1l4, LOC690109, Dsp, Scoc, Lypla2, Dusp7, Wdr1,
Rap1gap, Slc25a36, Ddc, Ppp2cb, Tep1, Hprt1, Uso1, Nrbp2, Cstb, Etnk1, Cpt1a, Eif5, Canx, Epcam, Anapc5, S100a1, Acss2, Hcfc1r1, Parp2, Stat3, Ap2m1, Nudt16l1, Spred2, Psma1, Ssr2,
Ccdc47, Cln6, Btbd1, Slco4a1, Rab29, Tmem147, Ndufs7, Txn1, Adprs, Lhpp, Rtl8a, Dab2ip, Pnpla2, Fblim1, Bri3, Fbxo9, Esd, Cltrn, Aifm1, Glul

Down-regulated or lower (230):
Acad8, Acadl, Acsm2, Actr10, Acy1, Add3, Adora3, Ahcy, Alas2, Aldh6a1, Ankrd13c, Anp32a, Anpep, Apcs, Apoo, Araf, Arl6ip5, Arpin, Asic3, Atp2b1, Atp5f1a, Atp5mf, Atp5po, Baat, Babam2,
Bach1, Banf1, Bckdhb, Bckdk, Bex3, Btg2, Cacul1, Calml4, Camk2n1, Capn15, Ccdc17, Ccn2, Ces1c, Cfl1, Chchd3, Chdh, Chst10, Ciao2b, Clk4, Coprs, Cox7b, Csad, Ctbp1, Ctnnal1, Ctsh,
Ctsl, Cyp4a8, Dao, Dapk1, Dcxr, Ddx24, Defb1, Depp1, Dgkg, Dnajc15, Dusp2, Dyrk2, Eci3, Efr3a, Eif3a, Eif4g2, Emc10, Enpep, Eps8, Espn, Faap24, Fah, Fahd2a, Fbxw5, Fmo3,
Fos, G6pc1, Gal, Gc, Gclm, Ggh, Ghdc, Glod5, Glrx3, Gng13, Gsta2, Hdip1, Herpud1, Hnmt, Hoga1, Hrg, Hspa8, Hspe1, Ibsp, Ifrd1, Inhbe, Inmt, Irf2bpl, Isoc2b, Itpa,
Jun, Klf6, Klf9, Kmt2b, Kmt5a, Lactb2, Lage3, Lamp1, Lamp2, Lamtor2, LOC302085, Lrp2, Lsm12, Maf, Map3k12, Med1, Mgat3, Mmp2, Mpp1, Mpst, Mrpl16, Mrpl18, Mrpl27, Mrps5, Msl2,
Msl3, Mtarc2, Mxd4, Ncbp1, Ndrg1, Ndufb7, Ndufb8, Ndufv2, Nedd8, Nfib, Nlgn2, Nme2, Nptxr, Nrep, Nsmaf, Nt5e, Pabir1, Papola, Park7, Pcca, Pcolce, Pdia3, Pdzk1ip1, Pex5, Pfdn5,
Pgcka1, Pgrmc1, Pklr, Plpp3, Pmpca, Pnrc1, Polr2f, Pop5, Ppp4r3a, Prdx2, Prph, Psma2, Psma5, Psmc2, Pts, Pxmp4, Rab2b, Ran, Rbbp7, Rbis, Rbm8a, Rbp1, Ren, RGD1561181, RGD1564906,
Rgs2, Rhcg, Rida, Rnaset2, Rnls, Rpl10, Rpl32, Rpl35a, Rps17, Rps20, Rps3a, Rps6, Rps8, Rpsa, Sar1b, Sars1, Scn4a, Scnm1, Secisbp2l, Selenop, Sephs2, Slc16a1, Slc22a12, Slc22a2, Slc25a25,
Slc39a8, Slc3a1, Slc7a12, Slco1a1, Smad5, Snrpel1, Sod1, Son, Spp2, Srrm2, Stmn1, Stradb, Stt3b, Tacr1, Tceal9, Tgoln2, Tmem252, Tmem256, Tmlhe, Tsc22d1, Txnip, Uqcc2, Uqcrh, Uty, Vim,
Vps51, Wdfy1, Ybx1, Zfp354a, Zfp36

Gene set: Dexfenfluramine-29 mg/kg in Water-Rat-Kidney-5d
